BRD-A19037878_trichostatin A_SKLU1_6.0_h_10.0_um
Homo sapiens, Harmonizome dataset LINCS L1000 CMAP Signatures of Differentially Expressed Genes for Small Molecules

Set type: small molecule perturbation
Association: gene-small molecule associations by differential expression of gene following small molecule perturbation
Measurement: gene expression by L1000 assay

Increased expression (119):
- 1060P11.3
- ABCD3 (ATP binding cassette subfamily D member 3)
- ABLIM1 (actin binding LIM protein 1)
- ACOT7 (acyl-CoA thioesterase 7)
- ADA (adenosine deaminase)
- ADIRF (adipogenesis regulatory factor)
- AKR1B10 (aldo-keto reductase family 1 member B10)
- AKR1C3 (aldo-keto reductase family 1 member C3)
- ALDH2 (aldehyde dehydrogenase 2 family member)
- ALDOB (aldolase, fructose-bisphosphate B)
- ASMTL (acetylserotonin O-methyltransferase like)
- ATP10D (ATPase phospholipid transporting 10D (putative))
- BICD2 (BICD cargo adaptor 2)
- BLNK (B cell linker)
- BPHL (biphenyl hydrolase like)
- CALM1 (calmodulin 1)
- CASP7 (caspase 7)
- CD36 (CD36 molecule (CD36 blood group))
- CDH1 (cadherin 1)
- CDKN1A (cyclin dependent kinase inhibitor 1A)
- CFD (complement factor D)
- CHI3L1 (chitinase 3 like 1)
- CHIC2 (cysteine rich hydrophobic domain 2)
- CLIC4 (CLIC family member 4)
- CORO1A (coronin 1A)
- CPA3 (carboxypeptidase A3)
- CSRP2 (cysteine and glycine rich protein 2)
- CSTA (cystatin A)
- CYB5A (cytochrome b5 type A)
- CYB5R1 (cytochrome b5 reductase 1)
- CYTH1 (cytohesin 1)
- DSP (desmoplakin)
- DSTN (destrin, actin depolymerizing factor)
- EFEMP1 (EGF-like fibulin extracellular matrix protein 1)
- ELN (elastin)
- EPAS1 (endothelial PAS domain protein 1)
- F11R (F11 receptor)
- FBLN5 (fibulin 5)
- FKBP1B (FKBP prolyl isomerase 1B)
- FRY (FRY microtubule binding protein)
- GCH1 (GTP cyclohydrolase 1)
- GLRX (glutaredoxin)
- GRK5 (G protein-coupled receptor kinase 5)
- GSTA4 (glutathione S-transferase alpha 4)
- GUCY1A1 (guanylate cyclase 1 soluble subunit alpha 1)
- H2BC5 (H2B clustered histone 5)
- HEBP1 (heme binding protein 1)
- HMGCS1 (3-hydroxy-3-methylglutaryl-CoA synthase 1)
- HOOK2 (hook microtubule tethering protein 2)
- HPGD (15-hydroxyprostaglandin dehydrogenase)
- HSDL2 (hydroxysteroid dehydrogenase like 2)
- HSPA2 (heat shock protein family A (Hsp70) member 2)
- HSPB8 (heat shock protein family B (small) member 8)
- IFIT1 (interferon induced protein with tetratricopeptide repeats 1)
- IL32 (interleukin 32)
- IMPA2 (inositol monophosphatase 2)
- ITM2A (integral membrane protein 2A)
- JPT1 (Jupiter microtubule associated homolog 1)
- KCTD5 (potassium channel tetramerization domain containing 5)
- LCK (LCK proto-oncogene, Src family tyrosine kinase)
- LIPA (lipase A, lysosomal acid type)
- LOC100272216
- LPCAT1 (lysophosphatidylcholine acyltransferase 1)
- MAN1A1 (mannosidase alpha class 1A member 1)
- MAP7 (microtubule associated protein 7)
- MGST3 (microsomal glutathione S-transferase 3)
- MN1 (MN1 proto-oncogene, transcriptional regulator)
- MTSS1 (MTSS I-BAR domain containing 1)
- MXRA7 (matrix remodeling associated 7)
- MYO1B (myosin IB)
- NHERF1 (NHERF family PDZ scaffold protein 1)
- NPC1 (NPC intracellular cholesterol transporter 1)
- NQO2 (N-ribosyldihydronicotinamide:quinone dehydrogenase 2)
- OSBPL8 (oxysterol binding protein like 8)
- PDGFRA (platelet derived growth factor receptor alpha)
- PHKG2 (phosphorylase kinase catalytic subunit gamma 2)
- PLA2G15 (phospholipase A2 group XV)
- PLEKHB1 (pleckstrin homology domain containing B1)
- POLB (DNA polymerase beta)
- PROM1 (prominin 1)
- PTPRE (protein tyrosine phosphatase receptor type E)
- RAB11FIP1 (RAB11 family interacting protein 1)
- RAD9A (RAD9 checkpoint clamp component A)
- RAP1GAP (RAP1 GTPase activating protein)
- RBM47 (RNA binding motif protein 47)
- RCAN1 (regulator of calcineurin 1)
- REG1A (regenerating family member 1 alpha)
- REG1B (regenerating family member 1 beta)
- RGS16 (regulator of G protein signaling 16)
- RHCG (Rh family C glycoprotein)
- RHOB (ras homolog family member B)
- RIDA (reactive intermediate imine deaminase A)
- ROGDI (rogdi atypical leucine zipper)
- RUFY2 (RUN and FYVE domain containing 2)
- S100A14 (S100 calcium binding protein A14)
- S100A8 (S100 calcium binding protein A8)
- SERPINB9 (serpin family B member 9)
- SKAP2 (src kinase associated phosphoprotein 2)
- SLC1A1 (solute carrier family 1 member 1)
- SLC30A1 (solute carrier family 30 member 1)
- SLC39A6 (solute carrier family 39 member 6)
- SNN (stannin)
- SPIB (Spi-B transcription factor)
- SPINK2 (serine peptidase inhibitor Kazal type 2)
- SRD5A1 (steroid 5 alpha-reductase 1)
- STX12 (syntaxin 12)
- TCF7L2 (transcription factor 7 like 2)
- TGFA (transforming growth factor alpha)
- TIMP3 (TIMP metallopeptidase inhibitor 3)
- TLE4 (TLE family member 4, transcriptional corepressor)
- TPD52 (tumor protein D52)
- TRIM2 (tripartite motif containing 2)
- TSPAN13 (tetraspanin 13)
- TUBB2A (tubulin beta 2A class IIa)
- VAT1 (vesicle amine transport 1)
- VCAN (versican)
- VNN1 (vanin 1)
- ZNF331 (zinc finger protein 331)
- ZNF586 (zinc finger protein 586)

Decreased expression (78):
ABCC4, ACSL5, ADI1, AK4, ATF1, BEX1, BHLHE41, C6orf62, CADPS2, CBR3, CCND1, CDKN1B, CELF2, CHN2, CPVL, CXCL2, CXCL3, CXCL8, CYTL1, DKK1, EIF4B, ELF4, EMP3, FKBP10, FOSL1,
GSAP, GSDME, GSTO1, HIGD2A, HMGA2, HMGB2, HNRNPD, HSD17B11, IDO1, IFRD2, IL6ST, IRS1, IRS2, JADE2, KIF20A, MARCKS, MDK, MECOM, MMP10, MMP9, MOK, MOXD1, MSLN, NMI, NUDCD3,
NUP62, PAN2, PAX8, PDGFC, PDLIM4, PLAUR, PLTP, PRR7, PTPRC, PTX3, RAD23B, RASA1, RCN1, SLC16A3, SLC4A4, SLCO1B3, SPRY2, STEAP1, SUV39H1, THBS1, TLCD3A, TLE1, USP1, VOPP1, VPS28,
WNT5A, WT1, ZBTB38
